CPC017 SKB 24H-dibutyrylcyclic amp-10.0
Homo sapiens, Enrichr library LINCS L1000 Chem Pert

Set type: genes differentially expressed after treatment with a drug or compound
Resource: https://clue.io/

Up-regulated or higher (70):
ACTB, ADRA1A, APOA1, ARHGAP28, ATP8B2, AXIN1, BBS4, BCKDHB, BNC2, CALU, CASP1, CD4, CD86, CENPS, CEP57, CTRB2, DNAI2, DTNA, FBLN2, FN1, FRMPD1, GAS2, GNL3L, GSAP, HAUS5,
HAVCR1, HSP90B1, HTR3A, IGHMBP2, ITIH3, KCND3, KCNF1, KCNK15, KIF22, KLHL35, LILRB3, LIMK2, LOC100170939, METTL4, NABP1, NQO2, NRXN2, OGFRL1, PLEKHH3, PLSCR2, PLXNB1, PODXL, POLR3F, POP5, PRX,
RASL10A, RFX1, RIMS2, RNASEH2A, RPA1, RPAP1, RREB1, SEC63, SLC29A1, SLC30A10, SLC38A6, SLC38A7, SNAPC3, SPINK2, SRC, SRPK3, SYTL2, TCP10L3, TERF2IP, TM4SF1

Down-regulated or lower (127):
ZNHIT2, CYB561D2, UBE2J1, BRCA2, CRY2, NR2F6, COL5A3, ZNHIT6, EXOC1, TXNDC9, TPD52L2, ANXA11, PNLIPRP2, CDK13, MRPS2, CPNE6, REX1BD, ITGB3, SBSPON, ZPBP, CDHR1, ARHGAP25, CDK2, CPS1, G3BP2,
NFE2L2, APOOL, RAB27A, CPS1-IT1, DYRK2, DBP, KPLCE, FSTL3, ASAP3, CSTF2, CD33, RACK1, DRAM1, ACOX1, ZNF79, ACAN, WDR83OS, ASGR2, CCDC81, ABCF3, GZMK, PMM2, FOXG1, FOXO4, AGBL5,
ANKRD49, BABAM2, VPS28, CCL5, ADCY2, HMBS, APOC4, HDC, GRN, BCAT2, USP1, CRLF2, NUP133, ACYP2, CADM3, APOD, ARHGAP35, CCR9, PGRMC1, ATP9A, MAPKBP1, CLEC11A, RRAGA, NPBWR2, CHD7,
HADHA, CACYBP, ARFGEF1, CLDN14, FPR2, ST3GAL6, ARPC4, DDX19A, CORT, RAP1GAP, SSBP2, BRD4, DEPDC5, CORO1A, RARB, RBM15B, AIMP2, CAPN10, CHKA, CIB2, MNAT1, GNG10, CACNB1, ASH1L, ZNF783,
PMPCA, ARL3, BIRC2, APOE, RBM6, LINC00588, DNAJC6, DDX28, LINC01565, IKBKE, ZSCAN12, HCG4, CENPM, CCL7, FAM53C, PLK1, EPS8, DLG3, GNAI2, ATF4, PTK2B, PMP22, ABHD3, CYP1A1, ZYX,
BLVRA, CD55
